Organism: Homo sapiens
Source: Harmonizome dataset LINCS L1000 CMAP CRISPR Knockout Consensus Signatures
Set type: gene perturbation
Association: gene-gene associations by differential expression of gene A following perturbation of gene B
Measurement: gene expression by L1000 assay

Increased expression (250):
IFI27, CXCL10, CA2, IFIT1, IFI44L, MX1, CXCL11, DNAJA3, ATF3, CD55, HSPA1A, S100A8, SCGB2A1, ISG15, GJA1, DEFB1, F2RL1, RSAD2, SPON1, OAS3, KRT14, MYOF, AHNAK2, IL32, IFI6,
CFB, MYO1B, RAPGEF5, ALDH7A1, KLK10, SHTN1, STK10, MTUS1, PLAAT3, CXCL8, IFI44, NAV3, HSPA6, CPM, S100A9, HMOX1, FRMD4B, CD69, TNFSF10, GATA6, KLK8, SGK1, LSM5, KLF6, IFIT3,
SERPINB2, SLC31A2, MCM2, MYRF, FCGBP, KLF4, EFNA1, KRT1, MECOM, LAMP3, RGCC, RGS16, LAPTM4B, CCN2, LAMC2, OAS2, TRIM22, HSPA4L, ACKR3, MMP10, MCL1, TAP1, CCL20, KLK7, RIN2,
CXCL9, CXCL2, NXN, GBP1, EGR1, RTP4, RIGI, RGS1, SLC2A6, MYO1D, BTG2, IRF9, GCH1, WT1, OAS1, ARHGAP29, MPDZ, HSPB8, IFIH1, GADD45A, MMP1, ABLIM1, GPRC5B, ASS1, ZNF706,
SFRP4, GAB2, EGFL6, CSTA, CTSK, CDKN1A, MX2, RAB38, PIR, SPRY1, NUPR1, ATP9A, SELE, OXA1L, ANO1, MYC, AMIGO2, TMSB15A, ANXA3, ADAMDEC1, PTGER4, SLC12A2, MUC4, SOD2, TWIST1,
MYO6, KCTD12, NCALD, SNAI2, PLXDC1, COL5A2, THBS2, COG7, THBS1, TOX3, GRB7, DDX60, KLK11, DOCK9, DDX3X, MNDA, GIMAP6, LGALS13, USP15, FZD6, ETS2, FABP5, CCNA2, TUFT1, TNFRSF10B,
ANOS1, FHL2, CD93, GRAMD2B, OSBPL1A, TNFAIP3, CAV2, BCHE, COL10A1, EZR, TUBB2A, PARP12, ITGAV, PIEZO2, CST6, HSPA2, CDR2L, FGFR1, PLXNC1, EGR3, TSPAN3, SERPINF1, BTBD3, MIR22HG, HOXD1,
CMAHP, REXO2, ALDH1A1, MYH10, DSG1, SNHG32, STXBP6, BEX3, IRF7, KLK5, HERC6, XAF1, PLS3, NOLC1, PRSS23, BTG3, DUSP7, SAMD4A, ST18, KLK6, RABGGTB, PRRG1, CITED2, SLC39A8, TPD52,
RELB, DPP4, FILIP1L, KCNJ2, WSB1, PDGFRL, TFPI2, SLC38A2, DUSP11, CHORDC1, HDAC9, SPRR1B, RET, EXT1, JAM3, IQCK, IL18, LAMB3, RFX5, DAAM2, NFKBIA, FOSB, MFAP5, SAMD9, DSC1,
HOXD3, SAT1, CAV1, TBC1D12, PROM1, DUSP4, HBEGF, MMP11, ELOVL5, ITGA4, DUSP6, AKAP9, CALML5, TES, SFN, DCLK1, OPTN, LCE2B, DMXL2, MT1E, MVP, HPSE, ZFPM2, ZBED2, GALNT6

Decreased expression (249):
COPS7A, FABP7, KRT19, IGFBP5, TMEM158, LTF, TPI1, IGFBP4, SLC5A6, FGFR3, SIRT3, TMT1A, PRKCA, MBOAT7, CXCL12, DCXR, AKAP7, EIF5A, ENO2, KRT13, SORBS2, TCL1A, SLC37A4, AP2M1, CASP2,
ADD3, SSBP2, RAP2A, BMP4, VPREB3, PCSK1N, FLOT2, OLFM4, MS4A1, ID1, CD79A, BRCA1, CD9, PKM, PDE8B, TAF15, TMEM38B, DHCR24, TECR, LYN, RCAN1, LEPR, NFATC3, PPP1R3C, ALDOA,
SPOCK1, GRIA2, SERPINA3, PCP4, MAP3K5, DHRS11, SLC1A1, MAMLD1, FASN, IFRD2, SLC6A8, SPINT2, CD59, SNAP25, TTC3, KHK, CLIC3, GCHFR, C1R, TIMM17B, ZBTB18, CRISPLD2, ALCAM, APOBEC3B, PITX1,
PLPP3, PTMS, NTS, KCNJ16, MLF2, AKR7A2, PHLDA1, ANXA6, FOLR1, SERPINE2, DIRAS3, CDH3, PLCB1, PTN, BIRC5, MYBL1, ZIC1, E2F2, SELENOP, ST3GAL5, ALPL, NR2F1, ENO1, FABP6, GSTT1,
POLR2I, KRAS, VOPP1, MSMO1, WNT5A, NDRG2, ERC1, PEX5, POU2AF1, DLK1, FABP1, PSPH, SFRP1, DHRS2, LMOD1, PAX5, NEK2, PACSIN3, APOM, HDDC2, ETFB, PDE4A, IDH2, TNC, NPC2,
BTF3P11, MPHOSPH9, CHGB, PRR7, IGFBP6, ABHD2, HNRNPL, XYLT1, SERPINF2, HAS2, KRT15, EHHADH, NR1D2, COQ8A, PAH, ELN, ASPSCR1, PRDX2, ICMT, ALDH6A1, GALNT3, GLG1, SORBS1, TOR3A, CYRIA,
SPRR3, PCDH9, HMGCS2, LBR, PCSK1, XIC, KDELR2, FBXO11, ZCCHC24, CRLF1, MGP, ID4, HNRNPA0, GTPBP8, LSS, TGFA, S100P, SALL1, ZBTB16, SLC17A3, CNR1, CCNF, MSL1, CAPN6, HILPDA,
PHB2, MT3, NDN, FKBP10, VTCN1, PGAP2, RBM34, NRGN, CEMIP, STAT3, RAB20, DUSP9, OLFM1, KDELR1, PDE9A, BGN, NDUFA3, ISOC2, TTC38, GALNT12, NUSAP1, SPARC, PCCA, CRISP3, NUDCD3,
GATD3, UQCRC1, GPI, SREBF2, PNKP, PTOV1, IGFLR1, ZNF226, PREB, NUDT1, ALDOB, TADA3, F3, FHOD3, PACSIN2, SLC25A1, CHEK2, EMD, HOOK2, MGAM, CCDC47, BCKDHA, ATP5F1D, ATN1, NPTN,
PDIA3, CTSZ, TST, CAMP, ENO3, COQ2, MTA1, MMP7, NHERF1, CYBA, SPOCK2, ENDOG, TGM2, FAM162A, SLC47A1, ZNF580, DPEP1, FRG1, LRRC23, BMP7, PAFAH1B3, PNMA2, FOXM1, CD19

Gene list: DEFB106B
defensin beta 106B (NCBI Entrez Gene Database, 503841)
Link: https://ncbi.nlm.nih.gov/gene/503841
